BRD-A39093044_2-[(chloroacetyl)(3-methoxyphenyl)amino]-N-(2-phenylethyl)-2-thien-2-ylacetamide_PC3_24.0_h_10.0_um
Homo sapiens, Harmonizome dataset LINCS L1000 CMAP Signatures of Differentially Expressed Genes for Small Molecules

Set type: small molecule perturbation
Association: gene-small molecule associations by differential expression of gene following small molecule perturbation
Measurement: gene expression by L1000 assay

Increased expression (91):
1060P11.3, ABCC1, ABHD4, AKR1B10, AKR1C1, AKR1C2, AREG, ARG2, ASNS, ATF4, ATP1B1, ATP2B1, BCAT1, BMP7, BTG1, CA2, CBS, CDH1, CEMIP, CHAC1, CPA3, CPE, CRELD2, CXCL2, CYP1B1,
DDIT4, DSC2, EGFR, EPAS1, EPCAM, EPHX1, FAM110B, FZD10, GAS6, GCLC, GCLM, GREM1, HMOX1, IGFBP3, IGHMBP2, KRT5, KRT6A, KTN1, LCN2, LRP10, ME1, MKNK1, MLLT11, MMP3, MPPED2,
MT1M, NDRG1, NEAT1, NMRK1, NQO1, NUPR1, NXN, OLFM4, P3H2, PAPSS2, PDIA3, PHGDH, PHLDA1, PIR, PLEKHB1, PLPP3, PRRC2C, RAB6A, RAP1GAP, RASGRP3, RGCC, S100A7, S100A9, SARS1, SLC16A6,
SLC2A1, SLC3A2, SLC7A1, SLC7A11, SLC7A5, SQSTM1, STC1, TAC1, TENT5A, TGFA, TGFBI, TXNRD1, UCHL1, UGDH, WNT5B, XPOT

Decreased expression (101):
ACAA1, AKAP12, AKAP7, ALCAM, ALDH1A3, AMD1, ARHGAP29, ARHGDIB, BAG3, BAZ1A, BST2, C1QBP, CALD1, CAMK2N1, CANT1, CD200, CD93, CDK1, CKS2, COL5A2, CRYZ, CTSH, DDB2, DPYSL2, EFEMP1,
ELK3, ENC1, ETV1, EZH2, F2R, F2RL1, GZMK, H2AC6, H2BC12, H2BC12L, H2BC5, HES1, HOPX, HOXA10, HOXC6, IFIT1, IFITM2, IGFBP7, IL1B, IRF8, JPT1, LAMB1, LAT2, LGALS3BP, LIPA,
LMO2, MAGEA3, MAGEA6, MARCKSL1, MCM6, MX2, MYOF, NAT1, NEDD9, NNMT, NPY, NR2F2, NREP, PAIP1, PCLAF, PLAAT4, PLAC8, PNMA2, POLE2, POSTN, PRKCH, PSMB8, PSMB9, PSME1, PXMP2,
RGS2, S100A4, SEPHS1, SERPINE1, SOX4, SPARC, SPDEF, STMN1, STS, SUB1, TCF7L2, TGM2, THBS1, TOP2A, TRIM22, TRIP6, TRPM4, TSPAN13, TSPAN6, TSPAN8, TUBB, TYMS, VAMP5, VCAN, WEE1,
ZNF217
